Organism: Rattus norvegicus
Source: Enrichr library DrugMatrix
Set type: genes differentially expressed in rat or human cells and tissues after a compound
Resource: https://ntp.niehs.nih.gov/drugmatrix/

Up-regulated or higher (298):
Slc25a10, Mdh2, Slc17a5, Ephx2, Snx5, Hmga2, Tagln2, Rnaset2, Abi1, Papss1, Ces1c, Rheb, C1qbp, Cryz, Rraga, Hnrnpm, Npm1, Spp1, HIST1H4B, Wls, Calb1, RT1-DMb, Cox18, Sephs2, Nme2,
Serp1, Dynll1, Idh3g, Hrg, Hnmt, Cisd1, Inhbe, Unc50, Psmd11, Cfl1, Aldh3a2, Ppfia4, Irak2, Sulf2, Tcp1, Rps3a, Txnip, Nat8f3, Ivns1abp, Col6a3, Ube2b, Mrps7, Trpm7, Ppp2cb, Emc3,
Prps1, Hmgb2, Pts, Acsl4, Lrp2, Cib1, Kdelr2, Nedd8, Cdc42, Pmpca, Dstn, Glul, Sparc, Pnp, Pbld1, Apoo, Selenop, Scn4a, Adora3, Nfe2l2, Dapk1, Uso1, Ldha, Slc4a4, Tubb4b,
Klc4, Rbbp7, Upb1, Mxd4, Ostf1, Pttg1ip, Src, Sorbs1, Tsc22d4, Acox1, Furin, Pgam1, Tmed2, Pecr, Fcgrt, Prdx1, Ghdc, RGD1564906, Serpini2, Hsbp1, Bzw1, Slco1a8, Ephx1, Calm3, Ccl6,
Uqcrh, Tuba1b, Hnrnpa1, Vps51, Capn15, Clcc1, Ctss, Slc19a1, Hibadh, Rab11a, Acy1, Fhl1, Fth1, Mtarc2, Id2, Top1, Gnpnat1, Sult1a1, Stard7, Stmp1, Trappc13, Popdc2, Uba2, Sfrp2, Acadm,
Gfm1, Atp5mc2, Tff3, Sar1b, Mgat3, Mgp, Lypla1, Tbce, Fh, Thnsl2, Slc44a4, Cltrn, Slc12a2, Macroh2a1, Ibsp, Ak4, Smndc1, Gsta2, Adh1c, Mpst, Fkbp5, Cox5a, Ldhal1, Wnk1, Vdr,
Fyttd1, Sec11a, Chpt1, Adtrp, Rpl29, Dpp4, Etfb, Psma6, Calm2, Immt, Tmed10, Cnn3, Cnot10, Tram1, Akr1b15, Umod, Rbbp6, Glod5, Tmem150a, Qki, Faap24, Ggh, LOC120102456, Cpt1a, Pgk1,
Tmem222, Col4a1, Urod, Ugdh, Atp1b1, Msl1, Rarres2, Psma2, Nptxr, Cd63, Perp, Cldn3, Rnf128, Rps6, Snw1, Bri3, Gstp1, Tacr1, Cdkn2c, Slc22a12, Vim, Tmem82, Ddx6, Gclm, Haao,
Slc7a12, Dcn, Hadh, Ybx1, Lrpprc, Slc35b4, Uqcrc2, Slc25a3, Ren, Enpep, Rnf181, Hadhb, Nt5e, Tmem252, Tmed7, Prdx2, Snx3, Comt, Eif3h, Psma1, Elp2, Etf1, Dao, Tgoln2, Rps20,
Gstm1, Gsta3, Rhoc, Gss, Pck1, C1qc, Ciapin1, Rps8, Bcap31, Son, Etnk1, Amfr, Eci3, Dab2ip, Osbpl9, Wsb2, Psma5, Puf60, Slco1a1, Galnt2, UGT1A6, Sdcbp, Fmo3, Git2, Sptbn1, Tubb5,
Lypla2, Eif4a1, Pdia3, Rack1, Pnpla2, Gadd45a, Egf, Creld2, Acaa2, Utp3, Med1, G0s2, Tmem9b, Rpl32, Pitpnb, Get4, C1qb, Klk1b3, Snrpel1, Thada, Ppp3ca, Rtl8a, Anxa1, Rab17, Dlat,
Slc13a2, Nlgn2, Rpl6, Sdhd, Med20, Hdac6, Rida, Chd1l, Msl2, Alad, Mgst1, Ankrd13c, Atp5po, Vdac2, Plpp3, Clns1a, Bckdhb, Stt3b, Tns1, Gldc, Sert1, Echs1

Down-regulated or lower (302):
Cox14, Akr1b1, Atf3, Per1, Trim35, Fbxw5, Epcam, Picalm, Irf2bpl, G3bp2, Txn1, Tmlhe, Dram2, Fuom, LOC100910973, Ccn2, Isyna1, Mrps23, Slc22a1, Mrpl15, Uap1l1, Washc3, Atp5f1a, Kcna2, Arid2,
Cops9, Pfdn5, Sdhb, Nr0b2, Akt2, Slc6a8, Slc6a18, Lyplal1, Septin4, Tsen34, Micos10, Tmem126a, Ccni, Mrps24, Tbca, Btf3, Cmbl, Hspa8, Ehd1, Pacc1, Igfbp5, Gdi2, Fundc1, Cops4, Cstb,
RGD1565157, Mpc1, LOC690109, Gbe1, Crtap, Scnm1, Lad1, Anapc11, Sumo3, Hikeshi, Ndufa3, Khk, Klf6, Acss2, Trappc6a, Cdipt, Inmt, Hk1, Nudt14, Acsl3, Mcee, Tor1aip1, Map4k3, Pdzd11, Tmcc2,
Msmo1, Pabir1, Smpd1, Snn, Anapc5, Apcs, Ier2, Klf4, Atp5f1c, Acta2, Gatm, Hao2, Cyp2e1, Atp5mc3, Tspan3, Tln1, Anapc4, Rps17, S100a4, Zfp469, Aif1, Ubl3, Cox7a2l, Ninj1, Ddc,
Gstt3, Alas2, Cnpy3, Abhd17c, Cops6, Arpc1a, Spp2, Prkra, Akr7a3, Btg2, Klf9, Bpnt1, Bex3, Hspe1, Man2c1, Oplah, Rin2, Rpl12, Hand1, Hexa, H1f0, Pkig, Ctsl, Fos, Atrnl1,
C18h18orf32, Vkorc1, LOC302085, Rpl39, Lamtor2, Cryab, Apoe, Csde1, Acat1, Coa5, Rnpep, Kgd4, Kifc1, Ndufb5, Hspa5, Exosc5, Ctsh, Ncbp1, Psph, Ndufs7, Sod1, Ethe1, Msrb1, Ubqln4, Eps8,
Nme1, Gclc, Guk1, Cul3, Fbxo9, Pole4, Cnot8, Tnfsf12, Rps15, Calml4, Selenbp1, Hddc3, Naa60, Psmb3, Fbp1, Ctbp1, Slc3a2, Osgin1, Acads, Ndufb11, Herpud1, Sugp2, Camk2n1, Serf2, Dhrs1,
Timm13, Kmt5a, Galm, Atp6v1c1, Dgkg, Eps8l2, Slc66a2, Ppp1ca, S100a1, Adss2, Plbd2, Macrod1, Mag, Dus1l, Fuca1, Retsat, Ezh1, Prr14l, Tsku, Fam76a, Tagln, Glb1, Slc22a18, Nop9, Vdac3,
Fxyd2, Nrep, Bsg, Slc25a36, Aldh6a1, Aifm1, Sult1c2a, Pdgfa, Ptpa, Igfbp3, Gpx3, Jun, Bola1, Arl6ip5, Mpp1, Gars1, Nap1l4, Nnt, Aadat, Tprg1l, Tbc1d14, Dusp7, Fads1, Dpy19l1, Fbln5,
Smco4, Sostdc1, Atp5f1d, Psat1, Ppp1r1a, Cox7b, Hbs1l, Prxl2b, Slc3a1, Prss8, Prph, Lamtor4, Rpl23, Bnip3l, Galnt11, Tle2, Bkgd, Ndufa5, Sytl2, Eef1b2, S100a16, Dcxr, LOC682217, Palm2akap2, Mrps33,
Sat2, Acsm2, Rps11, Mbd3, Cdo1, Snx6, Clcnka, Park7, Ndufb10, Tmem183a, Glyatl2, Ctdsp1, Cd74, Ldhb, Krt7, Ak3, Abhd14b, Eif4g2, Bin3, Dlg1, Eef2, Scoc, Wbp2, Taldo1, Fahd2a,
Cela1, Pah, Sf3b2, Mrpl16, Cln6, Atp5mc1, Tst, Zfp36, Nfib, Fahd1, Suclg1, Grhpr, Slc38a2, Depp1, Babam2, Ndufb8, Cand1, Cxcl10, Spon1, RT1-Da, PTHR1, Akr1a1, Tmem256, Lamp1, Dpp7,
Zfp36l1, Folr1

Set: Colchicine-0.6 mg/kg in Saline-Rat-Kidney-3d
